Organism: Homo sapiens
Source: Enrichr library LINCS L1000 Chem Pert
Set type: genes differentially expressed after treatment with a drug or compound
Resource: https://clue.io/

Up-regulated or higher (25):
- ALDH7A1 (aldehyde dehydrogenase 7 family member A1)
- ALPK3 (alpha kinase 3)
- ANKRA2 (ankyrin repeat family A member 2)
- AOX1 (aldehyde oxidase 1)
- ASMT (acetylserotonin O-methyltransferase)
- BATF (basic leucine zipper ATF-like transcription factor)
- BCR (BCR activator of RhoGEF and GTPase)
- BET1 (Bet1 golgi vesicular membrane trafficking protein)
- BMP10 (bone morphogenetic protein 10)
- C1orf35 (chromosome 1 open reading frame 35)
- CCL18 (C-C motif chemokine ligand 18)
- CHRDL1 (chordin like 1)
- CYP1A2 (cytochrome P450 family 1 subfamily A member 2)
- CYP51A1 (cytochrome P450 family 51 subfamily A member 1)
- DPT (dermatopontin)
- DSG2 (desmoglein 2)
- FGA (fibrinogen alpha chain)
- FOXG1 (forkhead box G1)
- GRN (granulin precursor)
- HTR5A (5-hydroxytryptamine receptor 5A)
- MAMLD1 (mastermind like domain containing 1)
- NPR1 (natriuretic peptide receptor 1)
- OXCT1 (3-oxoacid CoA-transferase 1)
- RPN1 (ribophorin I)
- SH3BP5 (SH3 domain binding protein 5)

Down-regulated or lower (59):
- ABCE1 (ATP binding cassette subfamily E member 1)
- ADCK2 (aarF domain containing kinase 2)
- AKAP13 (A-kinase anchoring protein 13)
- AKR1C1 (aldo-keto reductase family 1 member C1)
- AKTIP (AKT interacting protein)
- AMD1 (adenosylmethionine decarboxylase 1)
- ANKRD12 (ankyrin repeat domain 12)
- AOX1 (aldehyde oxidase 1)
- ARFGEF1 (ARF guanine nucleotide exchange factor 1)
- ARID5B (AT-rich interaction domain 5B)
- B9D2 (B9 domain containing 2)
- BEX4 (brain expressed X-linked 4)
- BMAL1 (basic helix-loop-helix ARNT like 1)
- CAPN10 (calpain 10)
- CASKIN2 (CASK interacting protein 2)
- CCDC91 (coiled-coil domain containing 91)
- CENPN (centromere protein N)
- CHKB (choline kinase beta)
- CHRNA4 (cholinergic receptor nicotinic alpha 4 subunit)
- CLEC16A (C-type lectin domain containing 16A)
- CLEC1B (C-type lectin domain family 1 member B)
- CLN3 (CLN3 lysosomal/endosomal transmembrane protein, battenin)
- CMAS (cytidine monophosphate N-acetylneuraminic acid synthetase)
- DEFB1 (defensin beta 1)
- DSP (desmoplakin)
- DUSP3 (dual specificity phosphatase 3)
- EHD1 (EH domain containing 1)
- EID1 (EP300 interacting inhibitor of differentiation 1)
- ELK4 (ETS transcription factor ELK4)
- EP300 (EP300 lysine acetyltransferase)
- ETF1 (eukaryotic translation termination factor 1)
- FZD2 (frizzled class receptor 2)
- GLRX (glutaredoxin)
- H2BC8 (H2B clustered histone 8)
- HESX1 (HESX homeobox 1)
- HFE (homeostatic iron regulator)
- HNRNPL (heterogeneous nuclear ribonucleoprotein L)
- IFT81 (intraflagellar transport 81)
- IGFALS (insulin like growth factor binding protein acid labile subunit)
- IL17RC (interleukin 17 receptor C)
- IL22RA1 (interleukin 22 receptor subunit alpha 1)
- IL27RA (interleukin 27 receptor subunit alpha)
- ITGB5 (integrin subunit beta 5)
- KIF22 (kinesin family member 22)
- MFNG (MFNG O-fucosylpeptide 3-beta-N-acetylglucosaminyltransferase)
- NAV2 (neuron navigator 2)
- NFIB (nuclear factor I B)
- NFIL3 (nuclear factor, interleukin 3 regulated)
- NOLC1 (nucleolar and coiled-body phosphoprotein 1)
- NR3C1 (nuclear receptor subfamily 3 group C member 1)
- NRP1 (neuropilin 1)
- PHC1 (polyhomeotic homolog 1)
- PPFIBP2 (PPFIB scaffold protein 2)
- PPIA (peptidylprolyl isomerase A)
- REX1BD (required for excision 1-B domain containing)
- RRN3 (RNA polymerase I transcription factor RRN3)
- SYNRG (synergin gamma)
- SYPL1 (synaptophysin like 1)
- TMEM267 (transmembrane protein 267)

Gene set: CPC003 HCC515 24H-vincristine sulfate-10.0
